MPHOSPH6
Homo sapiens, Harmonizome dataset LINCS L1000 CMAP CRISPR Knockout Consensus Signatures

M-phase phosphoprotein 6.  (NCBI Entrez Gene Database, 10200)

Link: https://ncbi.nlm.nih.gov/gene/10200
Set type: gene perturbation
Association: gene-gene associations by differential expression of gene A following perturbation of gene B
Measurement: gene expression by L1000 assay

Increased expression (249):
MAP7, NUSAP1, PKM, TUBB2A, DLK1, RTN2, TNNT1, CHKB, CD9, LPAR1, SIRT3, FIS1, BASP1, CDC20, OXA1L, SELENOP, ACTA1, RNF167, SLC6A8, SMAD3, MB, BIN1, CA2, CCNB1, FZD5,
SERPINI1, GPR37, PLPP3, TUBB4B, SMC1A, GJA1, RGS13, MBL2, FGFR3, H2AX, STC2, GAMT, SPOCK1, XIC, FBN2, HMG20B, TGFBI, CAMK2N1, PON2, IMPA2, UBA1, ABCA2, PIN1, PUF60, NT5DC2,
NPY, SLC7A5, NDUFV1, PSMB8, SH3BGR, EEF1A2, KCNE4, NRGN, RANBP1, HPRT1, ENOPH1, LGALS1, ODC1, SPON2, CD79A, MPST, IFITM3, G3BP1, CH25H, TST, ECI2, LEFTY1, TOX, ARPC4, MOBP,
VEGFA, ENPP2, PPP1CA, CYFIP2, MYL6B, PPIF, AP2A2, UGDH, SLC38A1, PRSS8, CDCA4, PGAM1, ASNS, ECM1, MARCKSL1, CST7, FOSL2, ABAT, TTN, CLDN7, SCGB2A1, ATP8A1, POLR2E, MAP4K4, EIF5A,
ADCY1, SNCA, THY1, TUBB3, FOXG1, AOC1, GRB14, TTC38, PRUNE2, MRPS12, LRP2, DAB2, ACO2, ABHD2, EMX2, IGFBP5, PRPS1, ABHD17A, GPI, NEBL, RYR1, CDKN1C, KLHL2, FTH1, CD81,
NVL, IL17RB, ACOT7, GSTP1, TNNC2, EREG, EFHD2, NDRG1, SLC47A1, GPRC5A, KCNJ16, GM2A, S100P, EPHA4, GRM3, ETNPPL, LOXL2, PEG3, AP2M1, SPINT1, MAN1C1, MIPEP, ATP2C2, ENO1, ITPKB,
TUBB2B, AGT, TACC3, NOP53, ADAP1, PFKP, TPI1, IFT27, TRIP6, MYL2, JOSD1, ENO3, STC1, APLP1, P3H2, BIRC2, CPS1, LHPP, INHBB, TFF3, GCHFR, NLRP2, UQCRC1, SLC25A11, ETHE1,
LARP6, MRPL4, SGK1, IFITM2, KRT19, SLC16A6, ALDH6A1, MYL1, SIGIRR, MMP3, UBL3, NR2F6, TSPAN5, AARS1, AKT1, TXNDC9, LDB3, PFN1, ENC1, SERPINB6, KLHL41, SDHA, RASGRP1, BANK1, POLR1D,
EIF3G, GLRX5, GPR183, COL4A3, SGCE, SEMA3B, AMPD3, P4HA1, GCAT, ST13, DSE, RANGAP1, ARHGAP22, CD19, TUBB4A, GREM1, MYBPC2, PCCA, MAP3K5, NPR3, NDP, SUCLG2, HLA-B, CLIP2, MMP13,
OSBPL1A, ACTN2, BCL7A, FOXF1, MYL4, PPP2R1A, EPHX1, ACAA1, DEAF1, MSRB2, MYH3, PACSIN3, TPP1, IL21R, VCAM1, RIMS3, TGIF1, CYBA, SEC14L5, CKM, ALDH5A1, NPIPB3, MOG, GOT2

Decreased expression (250):
MGP, STK10, S100A8, LCP1, KRT15, RARRES1, LGALS13, KRT14, EIF1AY, IFI44, CYP1B1, RPS4Y1, IFI44L, APOD, SLPI, CHRDL1, FABP4, KDM5D, MMP7, CSTA, TM4SF1, HSPA1A, GIMAP6, CASP10, DDX3Y,
VPS28, PALMD, PCNA, TNFSF10, TIMP3, SFRP1, S100A9, EMP1, ALDH1A1, HERC5, LPAR6, TBC1D9, CFB, KANK1, S100A7, KCTD12, KRT5, SLC6A14, GIMAP4, DPYD, ADIRF, MX1, MIA, TCN1, PLIN1,
GABRP, GSAP, GPATCH8, ITGA6, RSAD2, PWP1, FZD6, OAS3, AOC3, SLC26A2, ELK3, CYP4B1, UBR5, SORBS1, ADH1B, CXADR, IFI16, TSPYL5, SYNM, ADIPOQ, KIF14, LAIR1, TRAPPC3, CEACAM1, XAF1,
BEX1, IFIT3, LTF, AZGP1, LRP8, CD53, ATAD2, ST3GAL6, IFI27, TIMP4, CLIC5, BCAT1, MCAM, CNN3, SCGB1A1, COL15A1, ETV5, SOX11, ALOX5, EXOC5, PKN2, OGT, ATP1A1, SRSF1, CD200,
TMT1A, CXCL10, TMX4, OAS2, SH3GLB1, POSTN, CYP1A1, NCK1, PDZD2, RBMS1, DKK1, DUSP6, SOX9, TM4SF4, ADGRL2, KRT23, ROBO1, NFIB, SERTAD2, CSRP3, ELF5, CAV1, PRNP, FRZB, PGC,
SRC, DPM3, CXCL11, RPS6KA3, ARHGAP15, PDE3B, SPTBN1, MXRA5, TNFSF4, ASAP1, GMFG, LTB, CHIT1, C3, CMAHP, CRK, OAS1, NT5E, NCOA2, ACOX1, EML4, ALDH3B2, TMEM100, TM9SF3, PDGFC,
CHD9, LTBP2, FCGBP, CDC42SE1, ARHGAP12, INAVA, DPP4, CES1, CHST15, DEFB1, JAG1, MX2, IRAK3, RTP4, CD48, CEP170, SVIL, TLR4, TRIM22, DRAM1, PODXL, CDS2, PSCA, TRMT13, TVP23B,
CD93, CDC42EP4, XPO7, SERPINA3, PLBD1, S100A2, EMP2, CCL5, ZMYND11, CFD, ACSL5, GAB2, NUMB, DMD, SELL, EDEM3, SERPINF1, GABRE, DMBT1, MARCO, FCGR2A, SCN3A, CFH, MUC4, BCHE,
IL1RAP, C7, BST2, CIDEC, SUSD4, CDKN2A, NMT2, ZNF532, FRY, TUT4, FCGR2B, GBP2, GNG11, BTG3, LYPD1, GOLGA8A, ME2, AKAP12, SNAPC1, CCL14, NOTCH2, LAMP3, GIMAP5, PLN, CALML3,
SNRK, PIAS1, PGRMC2, KRT17, IVNS1ABP, SQLE, RNF38, MCM10, RPS6KA5, FXYD5, TCF12, ADGRG2, SPRY1, ANXA3, ARG2, H2BC5, JCHAIN, PHF20L1, PKP2, FMO2, ARHGAP29, CSDE1, A2M, C3AR1, GLTP
